CPC014 A549 24H-s6005-10.0
Homo sapiens, Enrichr library LINCS L1000 Chem Pert

Set type: genes differentially expressed after treatment with a drug or compound
Resource: https://clue.io/

Up-regulated or higher (97):
ABCB6, ABHD2, ADO, ALDH3A2, AMDHD2, ANKRD10, AP2S1, AQP1, ARHGAP35, ARHGEF12, ARID5B, ASMTL, BCKDK, C11orf71, C6orf62, CA14, CACNA1G, CASP6, CCDC59, CCL25, CCND2, CD4, CD44, CDADC1, CENPF,
CERS4, CLN8, COLEC12, COQ8A, CYP2A7, DDX28, EAPP, EGF, EI24, EN1, EPB41L2, FBXO5, HCFC2, HCG4B, HEXB, HFE, HNF4G, HNRNPA3, HOMER2, HTATSF1, ID3, ID4, IL22RA1, ITCH, ITGB5,
KAT8, LARP4, LILRB3, LINC00597, LMCD1, LOXL3, MGRN1, MPC2, NABP1, NOS2, NOX4, NR0B1, NR0B2, P4HA2, PAIP1, PAX8, PEX1, PLSCR2, PLXDC1, PPFIBP2, PPP6C, PRCP, PTPRO, PWP1, RAB3GAP2,
RAD50, REG1CP, RNASEH2A, SEC13, SLC27A3, SLC29A1, ST6GAL1, ST8SIA3, SYK, TAF1A, TAF4, TANC2, TBC1D31, TCERG1, TCF12, TDRD3, TLCD3A, TRIM13, UBQLN2, UGCG, UTP14A, ZNF33B

Down-regulated or lower (106):
- CLCA2 (chloride channel accessory 2)
- PMM2 (phosphomannomutase 2)
- UBE3C (ubiquitin protein ligase E3C)
- ANKRD12 (ankyrin repeat domain 12)
- CD63 (CD63 molecule)
- AGL (amylo-alpha-1,6-glucosidase and 4-alpha-glucanotransferase)
- CNOT4 (CCR4-NOT transcription complex subunit 4)
- CHMP6 (charged multivesicular body protein 6)
- ADRA1A (adrenoceptor alpha 1A)
- MACF1 (microtubule actin crosslinking factor 1)
- ABHD2 (abhydrolase domain containing 2, acylglycerol lipase)
- BCL6 (BCL6 transcription repressor)
- CEACAM3 (CEA cell adhesion molecule 3)
- SPICE1 (spindle and centriole associated protein 1)
- TMEM258 (transmembrane protein 258)
- DNAI2 (dynein axonemal intermediate chain 2)
- BACE2 (beta-secretase 2)
- CD8A (CD8 subunit alpha)
- FN1 (fibronectin 1)
- CRISP3 (cysteine rich secretory protein 3)
- IL16 (interleukin 16)
- SPP1 (secreted phosphoprotein 1)
- ZNF79 (zinc finger protein 79)
- LST1 (leukocyte specific transcript 1)
- ASF1A (anti-silencing function 1A histone chaperone)
- DFFB (DNA fragmentation factor subunit beta)
- PTK2B (protein tyrosine kinase 2 beta)
- CASP7 (caspase 7)
- DRP2 (dystrophin related protein 2)
- RRP8 (ribosomal RNA processing 8)
- CLSTN1 (calsyntenin 1)
- LAGE3 (L antigen family member 3)
- CD81 (CD81 molecule)
- DNAJB1 (DnaJ heat shock protein family (Hsp40) member B1)
- CDC42EP1 (CDC42 effector protein 1)
- ZNHIT3 (zinc finger HIT-type containing 3)
- IGFBP2 (insulin like growth factor binding protein 2)
- DCAF15 (DDB1 and CUL4 associated factor 15)
- B3GALT1 (beta-1,3-galactosyltransferase 1)
- ABCF3 (ATP binding cassette subfamily F member 3)
- ZYX (zyxin)
- HEBP1 (heme binding protein 1)
- IGHM (immunoglobulin heavy constant mu)
- EML3 (EMAP like 3)
- GPR85 (G protein-coupled receptor 85)
- TRIB1 (tribbles pseudokinase 1)
- ZNF586 (zinc finger protein 586)
- PMAIP1 (phorbol-12-myristate-13-acetate-induced protein 1)
- ZNHIT2 (zinc finger HIT-type containing 2)
- ALDOB (aldolase, fructose-bisphosphate B)
- TENT4A (terminal nucleotidyltransferase 4A)
- ZNF783 (zinc finger protein 783)
- BTBD7 (BTB domain containing 7)
- IDUA (alpha-L-iduronidase)
- SLC35F6 (solute carrier family 35 member F6)
- CTNNA1 (catenin alpha 1)
- ZNHIT6 (zinc finger HIT-type containing 6)
- RBM15B (RNA binding motif protein 15B)
- ARHGDIA (Rho GDP dissociation inhibitor alpha)
- ERGIC3 (ERGIC and golgi 3)
- CRK (CRK proto-oncogene, adaptor protein)
- GFRA3 (GDNF family receptor alpha 3)
- FBP2 (fructose-bisphosphatase 2)
- CORO1A (coronin 1A)
- APOL3 (apolipoprotein L3)
- CACNA1I (calcium voltage-gated channel subunit alpha1 I)
- EHMT1 (euchromatic histone lysine methyltransferase 1)
- HSPH1 (heat shock protein family H (Hsp110) member 1)
- EP300 (EP300 lysine acetyltransferase)
- HFE (homeostatic iron regulator)
- WDTC1 (WD and tetratricopeptide repeats 1)
- FERMT2 (FERM domain containing kindlin 2)
- COIL (coilin)
- CLN3 (CLN3 lysosomal/endosomal transmembrane protein, battenin)
- ELP5 (elongator acetyltransferase complex subunit 5)
- ATP6V1D (ATPase H+ transporting V1 subunit D)
- PDLIM1 (PDZ and LIM domain 1)
- CASKIN2 (CASK interacting protein 2)
- ZSCAN16 (zinc finger and SCAN domain containing 16)
- CENPC (centromere protein C)
- BRD3OS (BRD3 opposite strand)
- DICER1 (dicer 1, ribonuclease III)
- MELK (maternal embryonic leucine zipper kinase)
- KIDINS220 (kinase D interacting substrate 220)
- CALR (calreticulin)
- CANT1 (calcium activated nucleotidase 1)
- GRM8 (glutamate metabotropic receptor 8)
- HEPH (hephaestin)
- HLF (HLF transcription factor, PAR bZIP family member)
- ADAM3A (ADAM metallopeptidase domain 3A (pseudogene))
- RETREG2 (reticulophagy regulator family member 2)
- ZSCAN12 (zinc finger and SCAN domain containing 12)
- DPY19L2P2 (DPY19L2 pseudogene 2)
- CRYBB1 (crystallin beta B1)
- CD86 (CD86 molecule)
- THRA (thyroid hormone receptor alpha)
- HLTF (helicase like transcription factor)
- CALCRL (calcitonin receptor like receptor)
- RPL39L (ribosomal protein L39 like)
- KNG1 (kininogen 1)
- DUSP7 (dual specificity phosphatase 7)
- SHLD2 (shieldin complex subunit 2)
- CEP135 (centrosomal protein 135)
- AKAP13 (A-kinase anchoring protein 13)
- EPHA3 (EPH receptor A3)
- SCP2 (sterol carrier protein 2)
